CPC014 HEPG2 6H-BRD-K69852452-10.0
Homo sapiens, Enrichr library LINCS L1000 Chem Pert

Set type: genes differentially expressed after treatment with a drug or compound
Resource: https://clue.io/

Up-regulated or higher (55):
OGT, PMM2, MELK, KIF18B, ACTL8, KIF5C, GAPDH, ADH5, NR0B1, RAB11FIP2, PKP3, ELOVL2, AMZ2, PPP1CC, ULK2, NR0B2, NEMP1, CDC45, SYNGR3, MVB12B, CCR9, LOXL1, SLC25A46, HSP90B1, TBC1D1,
ARHGAP28, C11orf71, AMT, TFDP2, CASP6, FN1, ERLIN1, COL14A1, H3C8, CDHR1, DMAC2, ERGIC3, SH3BP5, AKR1B1, DICER1, PHGDH, HNF4G, PRCP, JPT2, ARMC9, TNK2, TMEM258, DDX3X, SPPL2B, GDI2,
PTK2B, HSPH1, ACO2, BNC2, ALDOB

Down-regulated or lower (49):
- AAK1 (AP2 associated kinase 1)
- ABCC6 (ATP binding cassette subfamily C member 6)
- ABCC8 (ATP binding cassette subfamily C member 8)
- ABCG1 (ATP binding cassette subfamily G member 1)
- ADAR (adenosine deaminase RNA specific)
- AMOT (angiomotin)
- AOX1 (aldehyde oxidase 1)
- APMAP (adipocyte plasma membrane associated protein)
- ASS1 (argininosuccinate synthase 1)
- BABAM2 (BRISC and BRCA1 A complex member 2)
- BMP15 (bone morphogenetic protein 15)
- CACNB1 (calcium voltage-gated channel auxiliary subunit beta 1)
- CARTPT (CART prepropeptide)
- CDC14B (cell division cycle 14B)
- CDC27 (cell division cycle 27)
- CLCNKB (chloride voltage-gated channel Kb)
- CLN3 (CLN3 lysosomal/endosomal transmembrane protein, battenin)
- CLUL1 (clusterin like 1)
- COPE (coat protein complex I subunit epsilon)
- DR1 (down-regulator of transcription 1)
- DTX2 (deltex E3 ubiquitin ligase 2)
- EBP (EBP cholestenol delta-isomerase)
- ENPP1 (ectonucleotide pyrophosphatase/phosphodiesterase 1)
- EPAS1 (endothelial PAS domain protein 1)
- FERMT2 (FERM domain containing kindlin 2)
- GFAP (glial fibrillary acidic protein)
- GGCX (gamma-glutamyl carboxylase)
- HLA-DRA (major histocompatibility complex, class II, DR alpha)
- HMOX1 (heme oxygenase 1)
- HNRNPL (heterogeneous nuclear ribonucleoprotein L)
- HUS1 (HUS1 checkpoint clamp component)
- ITCH (itchy E3 ubiquitin protein ligase)
- ITGB3 (integrin subunit beta 3)
- LSM14A (LSM14A mRNA processing body assembly factor)
- MTMR7 (myotubularin related protein 7)
- NALF2 (NALCN channel auxiliary factor 2)
- NCK2 (NCK adaptor protein 2)
- NPBWR2 (neuropeptides B and W receptor 2)
- NR1H2 (nuclear receptor subfamily 1 group H member 2)
- PLA2G4A (phospholipase A2 group IVA)
- PMP22 (peripheral myelin protein 22)
- PMPCA (peptidase, mitochondrial processing subunit alpha)
- PNLIPRP2 (pancreatic lipase related protein 2 (gene/pseudogene))
- PTPN12 (protein tyrosine phosphatase non-receptor type 12)
- RARB (retinoic acid receptor beta)
- ST3GAL6 (ST3 beta-galactoside alpha-2,3-sialyltransferase 6)
- TDRD3 (tudor domain containing 3)
- TMEM230 (transmembrane protein 230)
- WNT6 (Wnt family member 6)
